# OLMESARTAN

Organism: Homo sapiens
Source: PTMsigDB
Category: sites that change under a drug in P100 assays

Proteins with sites that go up (87):
- CWC22 (CWC22 spliceosome associated protein): S829 up
- SELENON (selenoprotein N): S13 up
- CAMSAP2 (calmodulin regulated spectrin associated protein family member 2): T1004 up
- LEMD2 (LEM domain nuclear envelope protein 2): S499 up
- MCM3 (minichromosome maintenance complex component 3): S728 up
- MYO18B (myosin XVIIIB): S2495 up
- CD2AP (CD2 associated protein): S510 up
- MAP1S (microtubule associated protein 1S): S657 up
- HNRNPA2B1 (heterogeneous nuclear ribonucleoprotein A2/B1): S225 up
- PPIG (peptidylprolyl isomerase G): S687 up
- CBX3 (chromobox 3): S176 up
- RICTOR (RPTOR independent companion of MTOR complex 2): S21 up
- NCAPH (non-SMC condensin I complex subunit H): S81 up
- CDC42EP3 (CDC42 effector protein 3): S144 up
- NSD3 (nuclear receptor binding SET domain protein 3): S585 up
- FOXN3 (forkhead box N3): S448 up
- EML3 (EMAP like 3): S198 up
- HNRNPM (heterogeneous nuclear ribonucleoprotein M): S701 up
- EBAG9 (estrogen receptor binding site associated antigen 9): S36 up
- EDC4 (enhancer of mRNA decapping 4): S844 up
- CEP170B (centrosomal protein 170B): S1114 up
- CLIP1 (CAP-Gly domain containing linker protein 1): S204 up
- SSH2 (slingshot protein phosphatase 2): S461 up
- PRP4K (pre-mRNA processing factor kinase PRP4K): S277 up
- EIF4G2 (eukaryotic translation initiation factor 4 gamma 2): T508 up
- FRMD6 (FERM domain containing 6): S544 up
- KIF1A (kinesin family member 1A): S1370 up
- PATJ (PATJ crumbs cell polarity complex component): T335 up
- MAP7D1 (MAP7 domain containing 1): S399 up
- PCYT1B (phosphate cytidylyltransferase 1B, choline): S315 up
- EEF2 (eukaryotic translation elongation factor 2): T57 up
- TP53BP1 (tumor protein p53 binding protein 1): S1317 up
- BAG4 (BAG cochaperone 4): S179 up
- NOC2L (NOC2 like nucleolar associated transcriptional repressor): S56 up
- SPAG1 (sperm associated antigen 1): S423 up
- NACA (nascent polypeptide associated complex subunit alpha): S2066 up
- PLEKHG2 (pleckstrin homology and RhoGEF domain containing G2): S90 up
- PNISR (PNN interacting serine and arginine rich protein): S290 up
- CAP1 (cyclase associated actin cytoskeleton regulatory protein 1): S308 up
- PLEC (plectin): S21 up; S4382 up
- DSTN (destrin, actin depolymerizing factor): S3 up
- CNOT12 (CCR4-NOT transcription complex subunit 12): S1652 up
- SPTBN1 (spectrin beta, non-erythrocytic 1): S2102 up
- RBM15 (RNA binding motif protein 15): S765 up
- ZNF24 (zinc finger protein 24): S274 up
- LMNB1 (lamin B1): S23 up
- GEMIN7 (gem nuclear organelle associated protein 7): T3 up
- TACC1 (transforming acidic coiled-coil containing protein 1): S10 up
- NAP1L1 (nucleosome assembly protein 1 like 1): S69 up
- TBC1D9B (TBC1 domain family member 9B): S463 up
- RNF20 (ring finger protein 20): S138 up
- KCTD12 (potassium channel tetramerization domain containing 12): S185 up
- HIRIP3 (HIRA interacting protein 3): S530 up
- DTNA (dystrobrevin alpha): S662 up
- CSNK2B (casein kinase 2 beta): S209 up
- TNIK (TRAF2 and NCK interacting kinase): S769 up
- SF3B2 (splicing factor 3b subunit 2): S309 up
- NCOR1 (nuclear receptor corepressor 1): S2184 up
- INTS10 (integrator complex subunit 10): S231 up
- TSC2 (TSC complex subunit 2): T1393 up; S1411 up
- UTP3 (UTP3 small subunit processome component): T362 up
- PIKFYVE (phosphoinositide kinase, FYVE-type zinc finger containing): S1754 up; S299 up
- AMOTL1 (angiomotin like 1): S269 up
- SRFBP1 (serum response factor binding protein 1): S203 up
- DYNC1LI2 (dynein cytoplasmic 1 light intermediate chain 2): S383 up
- TRAFD1 (TRAF-type zinc finger domain containing 1): S327 up
- ITGB4 (integrin subunit beta 4): S1474 up
- EIF3F (eukaryotic translation initiation factor 3 subunit F): S258 up
- SAFB2 (scaffold attachment factor B2): S444 up
- CHMP7 (charged multivesicular body protein 7): S417 up
- AKAP13 (A-kinase anchoring protein 13): S1565 up
- WRNIP1 (WRN helicase interacting protein 1): S65 up
- NOP58 (NOP58 ribonucleoprotein): S514 up
- UBAP2 (ubiquitin associated protein 2): S473 up
- DIDO1 (death inducer-obliterator 1): S1456 up
- CARMIL2 (capping protein regulator and myosin 1 linker 2): S1381 up
- DPYSL3 (dihydropyrimidinase like 3): T509 up
- MAST2 (microtubule associated serine/threonine kinase 2): S1429 up
- MAP1A (microtubule associated protein 1A): S1172 up
- SMARCA5 (SNF2 related chromatin remodeling ATPase 5): S116 up
- FXR2 (FMR1 autosomal homolog 2): T411 up
- ANAPC1 (anaphase promoting complex subunit 1): S688 up
- AKAP12 (A-kinase anchoring protein 12): S514 up
- SLC4A1AP (solute carrier family 4 member 1 adaptor protein): S82 up
- MAP1B (microtubule associated protein 1B): S1400 up
- GIGYF2 (GRB10 interacting GYF protein 2): S30 up
- TRIM28 (tripartite motif containing 28): S473 up

Proteins with sites that go down (73):
- MYO18A (myosin XVIIIA): S2020 down
- RNPS1 (RNA binding protein with serine rich domain 1): S266 down
- CDC25B (cell division cycle 25B): S375 down
- PSIP1 (PC4 and SRSF1 interacting protein 1): T141 down
- TNIP1 (TNFAIP3 interacting protein 1): S442 down
- TFAP4 (transcription factor AP-4): S124 down
- NUMBL (NUMB like endocytic adaptor protein): S324 down; S224 down
- NPM1 (nucleophosmin 1): S254 down
- ADD3 (adducin 3): S402 down
- NCBP1 (nuclear cap binding protein subunit 1): S22 down
- IRS1 (insulin receptor substrate 1): S1101 down; S629 down
- PBK (PDZ binding kinase): S59 down
- MYH9 (myosin heavy chain 9): S1943 down
- PGRMC1 (progesterone receptor membrane component 1): S181 down
- C8orf33 (chromosome 8 open reading frame 33): T19 down
- AHSG (alpha 2-HS glycoprotein): S138 down
- TERF2IP (TERF2 interacting protein): S203 down
- RPAIN (RPA interacting protein): S18 down
- EIF5B (eukaryotic translation initiation factor 5B): S113 down; S164 down
- NPHP4 (nephrocystin 4): S142 down
- ERRFI1 (ERBB receptor feedback inhibitor 1): S369 down
- THRAP3 (thyroid hormone receptor associated protein 3): T874 down
- FRYL (FRY like transcription coactivator): S1978 down
- TOP2A (DNA topoisomerase II alpha): S1525 down
- PHLDB1 (pleckstrin homology like domain family B member 1): S419 down
- LARP1 (La ribonucleoprotein 1, translational regulator): S521 down
- NUCLEOLIN (nucleolin multifunctional protein): T121 down; T76 down
- H1-4 (H1.4 linker histone, cluster member): T18 down
- STK17A (serine/threonine kinase 17a): S28 down
- RPLP1 (ribosomal protein lateral stalk subunit P1): S104 down
- HJURP (Holliday junction recognition protein): S412 down
- SRSF11 (serine and arginine rich splicing factor 11): S483 down
- UBAP2L (ubiquitin associated protein 2 like): S477 down
- H1-3 (H1.3 linker histone, cluster member): T18 down
- FBXO28 (F-box protein 28): S344 down
- DDX20 (DEAD-box helicase 20): S500 down
- DTD1 (D-aminoacyl-tRNA deacylase 1): S197 down
- IGF2BP3 (insulin like growth factor 2 mRNA binding protein 3): S184 down
- INPP5F (inositol polyphosphate-5-phosphatase F): S942 down
- PPP1R35 (protein phosphatase 1 regulatory subunit 35): S52 down
- LARP7 (La ribonucleoprotein 7, transcriptional regulator): S261 down
- RBMX2 (RNA binding motif protein X-linked 2): S188 down
- LMNA (lamin A/C): S22 down
- PI4KB (phosphatidylinositol 4-kinase beta): S428 down; S294 down
- PARN (poly(A)-specific ribonuclease): S163 down
- PRRC2C (proline rich coiled-coil 2C): S878 down
- MYBBP1A (MYB binding protein 1a): S1290 down
- PAICS (phosphoribosylaminoimidazole carboxylase and phosphoribosylaminoimidazolesuccinocarboxamide synthase): S27 down
- FBXO42 (F-box protein 42): S488 down
- TMPO (thymopoietin): S306 down
- CLASP1 (cytoplasmic linker associated protein 1): S1196 down
- FAM120A (family with sequence similarity 120 member A): T991 down
- DUT (deoxyuridine triphosphatase): S4 down
- FUNDC2 (FUN14 domain containing 2): S151 down
- DDX21 (DExD-box helicase 21): S71 down
- MTA1 (metastasis associated 1): T564 down
- MKI67 (marker of proliferation Ki-67): S648 down; T1193 down
- IRS2 (insulin receptor substrate 2): T350 down
- NUCKS1 (nuclear casein kinase and cyclin dependent kinase substrate 1): T179 down
- FLNA (filamin A): T2599 down
- TOP2B (DNA topoisomerase II beta): S1550 down
- AFF1 (ALF transcription elongation factor 1): S588 down
- TMEM201 (transmembrane protein 201): S454 down
- KLC1 (kinesin light chain 1): S561 down
- ABI1 (abl interactor 1): S225 down
- ACIN1 (apoptotic chromatin condensation inducer 1): S216 down
- STMN1 (stathmin 1): S16 down
- PDCD4 (programmed cell death 4): S457 down
- LMO7 (LIM domain 7): S300 down
- RACGAP1 (Rac GTPase activating protein 1): S628 down
- AFDN (afadin, adherens junction formation factor): S1107 down
- SETD2 (SET domain containing 2, histone lysine methyltransferase): S532 down
- NUMA1 (nuclear mitotic apparatus protein 1): S1862 down

Proteins with sites that go both ways (9):
- MAP4 (microtubule associated protein 4): S787 up; S1073 down; S825 up
- BCLAF1 (BCL2 associated transcription factor 1): S268 up; S648 down
- DNTTIP2 (deoxynucleotidyltransferase terminal interacting protein 2): S381 up; S117 down
- SRRM2 (serine/arginine repetitive matrix 2): S1179 down; S297 down; S2449 up; S924 down
- SRRM1 (serine and arginine repetitive matrix 1): S450 up; S638 down; S653 down; S874 down
- NOLC1 (nucleolar and coiled-body phosphoprotein 1): S623 up; S538 down
- CDYL (chromodomain Y like): S149 up; S88 down
- AHNAK (AHNAK nucleoprotein): S135 down; S115 up
- HMGA1 (high mobility group AT-hook 1): S6 down; S44 up
